Organism: Mus musculus
Source: Enrichr library RNAseq Automatic GEO Signatures Mouse
Set type: genes differentially expressed between conditions of a GEO RNA-seq study

Up-regulated or higher (250):
1700048O20Rik, Abcb4, Adam8, Adgrg1, Afdn, Agap1, AI607873, Alas2, Als2cl, Anapc15, Aph1c, Aplp2, Apobr, Apol7c, Arap3, Arhgap22, Arhgap26, Arhgef12, Arrdc4, Asns, B4galnt2, Bcl2a1a, Cadm1, Carhsp1, Ccna2,
Ccnb2, Cd14, Cd33, Cdca3, Cdk14, Cdk5rap1, Cdkn2c, Cela1, Cep89, Chml, Cirsr, Ckb, Cldn13, Clec16a, Clec4d, Clec9a, Cln8, Cmklr1, Cnbd2, Cnot8, Col11a2, Cplx2, Cpne2, Creg1, Crisp1,
Crisp3, Csf1, Csf2ra, Csf3r, Cst3, Ctbp2, Cttnbp2nl, Cxcl16, Cyth3, Daam1, Dapk1, Dbf4, Dck, Dip2c, Diras2, Dock5, Dock7, Dynlt1b, Efhd2, Emilin2, Endod1, Epb42, Eps8, Faah, Fam117a,
Fbxo5, Fgl2, Fh1, Fhdc1, Fmnl2, Fn1, Fnip2, Foxm1, Frmd4a, Frrs1, Gata1, Gbp2, Gcnt2, Gfi1b, Gm10123, Gm10182, Gm11868, Gm12345, Gm12715, Gm14292, Gm5398, Gm5739, Gm7871, Gm8022, Gpr35,
Gpx7, Havcr2, Hba-a1, Hba-a2, Hbb-bs, Hbb-bt, Hdac1-ps, Hk3, Hmga2, Hmgb3, Hnf1b, Ifi204, Il1rn, Il6ra, Iqgap2, Irgc, Itgam, Itgax, Itpripl2, Kcnn4, Kel, Klrk1, Larp7, Lhfpl2, Lima1,
Marchf8, Me3, Met, Mgst1, Miga1, Psap, Mvb12b, Mylk3, Nckap1, Ndc80, Nfe2, Nfix, Ninl, Nr1d1, Nrcam, Nusap1, Nxnl2, Oasl2, Odaph, P2ry14, P3h2, Parp12, Parvb, Pbdc1, Pde2a,
Pdlim1, Phyhip, Pid1, Pik3cb, Pmepa1, Ppm1h, Ppt1, Prc1, Prelid2, Prkar2b, Prkch, Procr, Prss41, Pstpip2, Ptafr, Tns1, Rab31, Rab32, Rab3il1, Rab7b, Racgap1, Rem2, Retnla, Rnf144b, Rnps1-ps,
RP23-317B21.2, RP23-9C19.1, Rpl36a-ps1, Rpl36a-ps3, Rps2-ps10, Ryk, S100a6, S1pr4, Sc5d, Scamp1, Scarb2, Sdc3, Sema4f, Serpinb6b, Spic, Serpinb8, Sh3pxd2b, Shtn1, Slamf8, Slc16a10, Slc35g1, Slc36a4, Slc4a1, Slc9a1, Slco3a1,
Slfn1, Smim1, Snca, Sox4, Spint1, Spsb1, Spta1, Srxn1, St3gal5, Steap3, Stra6l, Svbp, Sytl1, Tbc1d2b, Tbc1d9, Tex2, Tfdp2, Tgm2, Thbs1, Timp2, Tlr11, Tlr13, Tlr9, Tmcc2, Tmem86b,
Tnfaip2, Tnfrsf1a, Tor3a, Trim10, Tspo2, Tubb2a, Tubb2b, Tusc1, Ubn1, Ufm1, Ugt1a7c, Urod, Ust, Vps26a, Vwf, Wdfy3, Wdtc1, Wfdc17, Wfdc21, Xlr, Xlr4b, Zfhx3, Zfp366, Zfp69, Zfp729b

Down-regulated or lower (248):
1700010I14Rik, 3110070M22Rik, Abcc1, Abhd8, AC132444.2, AC132444.4, AC132444.6, AC133103.6, Ackr3, Acvr1b, Adam17, Adam9, Adap1, Ago3, Agrn, Akap5, Alkbh5, Amd-ps3, Amd2, Apln, Apoe, Appl2, Arrb2, Bcl2a1b, Bcl2a1d,
Bcl9, Bicd1, Bltp3b, Bmyc, Bpnt1, Cacna1e, Capn11, Ccdc50, Ccdc61, Ccr6, Ccser2, Cd200, Cdon, Cep162, Cep85, Cers4, Cflar, Chst10, Chst11, Clec2d, Cpne8, Cpsf3, Crybg2, Cyb5r4, Decr1,
Dhx57, Ei24, Eml2, Entpd4, Entpd4b, Entpd6, Eps8l1, Erdr1x, Extl1, Fam177a2, Fas, Fchsd2, Fscn1, Fyco1, Fyttd1, Gimap8, GM10040, Gm10076, Gm10132, GM10478, Gm10780, Gm11110, Gm14165, Gm15280, Gm15446,
Gm16867, GM21962, GM21967, Gm2420, Gm2539, GM28048, Gm29094, Gm3200, Gm42669, Gm45234, Gm5288, Gm6750, Gm7019, Gm7336, Gm8199, Gm8730, Gm9625, Gpr174, Gprasp1, Gvin1, Gxylt2, H2-Q7, H60b, H60c, Hdac1,
Helz2, Hif3a, Hilpda, Hmgn2, Hook1, Hpse, Hspg2, Htt, Iah1, Icam1, Ifi206, Ifi208, Ifi209, Ifi213, Ift140, Igha, Ighg1, Ighg2c, Il4i1, Il9r, Invs, Kdm5b, Kif19a, Krabd3, Krt222,
Ksr1, Kynu, Ltk, Lurap1, Ly75, Ly9, Lyst, Man1a, Map2k1, Mapkbp1, Marcksl1, Mast4, Lpcat4, Mid1, Mier2, Mink1, Mpc1, Mpg, Mpnd, Msl3l2, Mtap, Myo10, Nadsyn1, Ncf1, Nck2,
Nf1, Nfkb2, Nprl3, Ocrl, Osbpl5, Pacsin1, Pakap, Panx1, Parp1, Pced1b, Pfdn2, Pglyrp1, Pikfyve, Pim3, Pitpnm1, Pkp3, Plekhb2, Pomgnt1, Pou2af1, Pou2f1, Ppm1k, Ppp5c, Pvr, Qpctl, Rad54l2,
Ramp2, Rap1gds1, Rapgef1, Rasgrp3, Rassf6, Reep3, Rel, Rhbdf1, Rogdi, Rplp0-ps1, Rps18-ps3, Rps2, Rras2, Rsbn1, Rsph3a, Runx3, Rwdd3, Saal1, Sap30, Sdhaf1, Sema7a, Sfn, Sh3bgrl3, Shank1, Sinhcaf,
Slc1a5, Slc2a1, Slc2a3, Slc41a1, Slc45a1, Slc5a3, Snrnp25, Snx18, Spint2, Srp54a, Srp54b, St14, St8sia6, Stard5, Sting1, Stum, Stx11, Swap70, Sympk, Syngr2, Synj2, Tceanc2, Tcf4, Timmdc1, Tmem204,
Tmem254, Tmem267, Tnfsf9, Tomm40l, Traf1, Trim24, Trim30d, Trim36, Trnau1ap, Trps1, Vars2, Vcp-rs, Whrn, Ythdc2, Zbtb7b, Zc3h6, Zfp112, Zfp275, Zfp287, Zfp292, Zfp53, Zfp609, Zmat3

Gene set: Coordination Nfkappab Relb Crel GSE62559 2
Study: GSE62559
